Set: Exploiting Prmt5-Orchestrated Intron Detention GSE93813 1
Species: Homo sapiens
Database: Enrichr library RNAseq Automatic GEO Signatures Human
Study: GSE93813
Set type: genes differentially expressed between conditions of a GEO RNA-seq study

Up-regulated or higher (250):
GOLGA8N, OLFML3, DGCR2, ZMAT3, CADM1, DISP2, SLC29A3, PGAP3, PRNP, VWCE, ITFG1, LZTS2, POLG, KIF5A, GPC6, EPAS1, APCDD1L, CITED2, EMC7, ORAI3, HSF4, GASK1B, SIRT7, DDIT4L, TAF1,
IQSEC2, GOLGA3, UCN, COL11A1, ANGPT1, CDH11, PROS1, CYP27B1, MMP15, LPCAT2, SERPINH1, PATL1, TPM2, APBB1IP, PIGS, KCND1, PKD1P1, SLC16A6, CTSO, TSKU, HM13, ZMYM6, HK2, ARHGEF7, TBC1D2,
MAPK7, MXD4, MAFB, VASN, TIMP3, LTB4R, EMC3, TGFBR2, ATP6V0A1, ITGA2, PHPT1, SMARCD3, RSPO3, HDAC10, GOLIM4, CDKN1A, ARRDC4, IL36B, IL16, ADAM10, WASHC2C, SCG2, GM2A, NAGPA, ANKZF1,
LRRC32, RNF103, MMP24, PLPP3, MXRA8, MMP2, TBX3, PLA2G15, DDX41, POFUT2, ARSG, CAPS, ADAMTS5, LMNTD2, ARHGAP1, PPL, DOK3, CEMIP, TP53INP1, ERLIN2, LAMA4, THOC6, PTPRU, GDF15, ZNF432,
EDEM1, COPB1, DNAJC16, SLC23A3, C3AR1, BHLHE41, WHR1, LCAT, CSGALNACT2, PPP1R3C, C4A, FBXO32, DRAM1, BICC1, CA12, MDM2, HHIPL2, UNC119, PTTG1IP, CREB3L1, YIPF3, ABTB1, DIRAS3, PLXDC1, FCSK,
UNC93B1, NBPF11, FBXO44, BTG2, ANGPTL2, CLSTN2, SELENOO, ANG, FAT2, GPR146, CCPG1, AC006486.9, ADCY8, CDH3, GREB1, NAT16, CCDC78, STK11IP, APBB3, IL1RN, LRRC37B, STOM, PRPF38B, CLDN15, IL36RN,
TM9SF4, OSBPL7, CSF1, SFRP2, CLASRP, MAPK8IP3, CPT1B, PRSS23, DUSP4, CELSR3, EIF4B, SESN1, FRRS1, RHBDD2, AVL9, PRPF39, BBC3, SLC22A5, FAS, SLC7A8, TM2D1, PDPN, PCSK1, EDA2R, PLXNB3,
LMAN2L, TRAFD1, GRIA3, PCF11, B4GALT1, TENT5A, HTRA1, MIB2, LONRF2, DNASE2, MAF, RP11-33O4.2, CYP1B1, CHKB-CPT1B, H2BC21, CTSL, ERO1A, P4HA2, COG3, MR1, CCN4, ESCO1, ICAM1, QRFP, PTCHD4,
PDZRN3, SERPINB2, THBS2, CLEC2B, THBS1, ZDHHC6, DPP4, CD276, SERPINE2, NPTXR, ZNF862, DDR1, DEPTOR, PCYOX1, TMED1, PTGFRN, CPA4, SPATA18, GLB1, VGF, DAB2, AMH, ACTA2, EPHA3, FAIM2,
ZNF202, JAG2, GPX8, NRP1, TMEM132B, NMB, MMP14, TMED10, CALU, RP11-958N24.1, SOD2, MMP3, NBPF12, VMA22, RRM2B, MYO1D, TMEM119, MIDEAS, TRIM22, TNFAIP3, DPM3, ZBED6, IFITM10, SSR2, ATP6AP1

Down-regulated or lower (250):
ABHD11, ABI2, ACAD11, ACAD9, ACP2, ADCY3, ADCY7, AFDN, AGRN, AK3, AKAP12, AKR1A1, AL589743.1, ANAPC7, ANKHD1-EIF4EBP3, ANLN, APEH, APEX2, ARPIN, ASF1B, ASL, ATIC, ATR, ATXN2, AURKB,
B4GALNT1, BCAP29, BCKDK, BMAL2, BOP1, C11orf98, C12orf75, C18orf54, C19orf48P, CAD, CAT, CDC45, CDC6, CDK2, CDKN3, CENPH, CENPI, CEP128, CFAP119, CHD1L, CHMP6, CIP2A, CLTCL1, CNDP2, CNTNAP1,
COA1, COPS6, CORO1A, CTNNAL1, CTPS1, CYCS, CYREN, DARS2, DBNL, DESI1, DFFA, DHFR, DHX9, DNMT1, E2F1, EIF2D, ELK3, ENOX2, ENSA, EPB41L2, ERAP1, ETHE1, EXOC7, EZH2, FAH,
FAM111B, FAM81A, FAM86DP, FANCI, FANCL, FDPS, FKBP3, FLII, FLNC, FOXL1, FPGS, GALK1, GALNT11, GALNT12, GALNT16, GART, GDAP1, GDF11, GEMIN4, GGCX, GINS4, GJC1, GLB1L, GNL3, GPAA1,
H1-2, H2AX, H2BC12, HAUS4, HDHD2, HGH1, HMBS, HSD17B4, IPO4, IPO9, ITGA1, ITGA3, ITPRIPL1, JMJD4, KCNS3, KIF11, KLHL23, KPNB1, LARS1, LBR, LMBR1, LNPK, LRP4, LRRC8C, LRRCC1,
LRRFIP2, LYPLA1, LYRM7, MAPK9, MCM10, ME2, METTL4, MMAB, MRPS16, MRPS25, MRPS5, MTG1, MTURN, MYBL2, NAA40, NAGA, NCAPG, NCAPG2, NCAPH, NCBP1, NDUFAF3, NEIL3, NEMP2, NIT1, NOP56,
NSD2, PALS2, PAPOLA, PAQR4, PAQR5, PARP12, PEG10, PFAS, PIGN, PIGP, PIGQ, PLA2G12A, PLCE1, PLGRKT, PLP2, PLS1, PNMA2, PNRC2, POLA1, POLA2, POP1, POP5, PREPL, PRKDC, PRR11,
PSMB8, PSMC1P1, PSMC3IP, PSMC5, PSMD11, PSME3IP1, PTGR3, PUS7, PYCR3, RBFA, RDH5, RFC5, RPE, RPL22L1, RPL7L1, RPN2, RRM2, RRP7A, RRP7BP, RTEL1, RWDD2B, SEPTIN10, SERBP1, SH3GLB2, SIAE,
SKA2, SLC19A1, SLC25A10, SLC25A12, SLC25A40, SLC25A43, SLC29A1, SLC29A2, SLC33A1, SLC44A2, SNF8, SPECC1L, SRBD1, SRPK1, SRPX2, SUV39H2, SVIP, TAF15, TALDO1, TAP2, TBC1D1, TBX2, TCF19, TEDC1, TIMELESS,
TINF2, TJP2, TMA16, TMEM141, TMEM154, TMEM168, TMEM218, TMEM230, TMPRSS15, TRIM24, TRMT61B, TTF2, TYMS, UBE2V1, UCP2, USP13, USP40, VARS1, VWA8, WDR46, WDR54, ZBED1, ZDHHC16, ZDHHC2, ZHX3
